Organism: Homo sapiens
Source: CM4AI KOLF21J CRISPRi Gene Perturbation Atlas, Harmonizome

Up-regulated genes (224):
ABCG5, ABHD16A, ABI1, ACR, ADAMTSL5, ADRM1, AKR7A3, ALPG, ANAPC16, ANKRD62, APOBEC3H, ARL3, ASB10, ATP5F1E, ATP6V0D2, BLID, BPIFB4, BPIFC, C7, CA5A, CALCA, CALHM1, CALHM5, CAMK2A, CAPN14,
CAPNS2, CASQ1, CCDC187, CCDC66, CCDC9B, CCL22, CD300E, CD33, CDCP2, CFAP45, CFI, CHRNA2, CHRNA6, CIMIP6, CLEC4D, CLIC3, CLXN, COX7B2, CSAG1, CTBS, CTRC, CTXN3, CYP4F12, DCAF8L2, DDX28,
DGCR6, DHRS4, DNAH9, DPY30, DRD2, EIF2S3B, ELF2, FAM90A26, FBXO40, FGF7, FMOD, FNDC8, FOXE3, GABRA6, GARIN6, GCSH, GDF9, GFRAL, GLP2R, GMNC, GPD1, GRIN1, HBB, HBM, HMGN4,
HTR6, IBSP, IFI16, IL16, IL19, IL23R, IL6, INO80E, INPP4A, INPP5A, IPO4, IQCF3, IRGQ, KCNK3, KCNN4, KCNV1, KIAA1755, KLHL35, KLK3, KLRF1, KNCN, LOC124909439, LRFN3, LRRC15, LRRC46,
LRRD1, MAB21L1, MAGEB1, MC5R, MEIOSIN, MGAM2, MMP7, MORN5, MPL, MROH6, MXRA8, MYF6, MYOM3, MYOZ2, NACA2, NAT2, NEUROG3, NHLRC1, NLRP7, NNMT, NOG, NPIPB8, NTRK1, NXPE2, OR11G2,
OR1L6, OR56B4, OR8D4, OSGIN1, OTOA, OTOP1, OXGR1, PATE2, PCDHGA3, PCDHGB4, PEBP1, PEBP4, PHF12, PIWIL1, POU2AF2, PRB4, PRND, PSD2, PTGS2, PTP4A1, PWWP3A, RASL10A, RBM46, RCOR3, RHOV,
RPE65, RPL18A, RPL30, RS1, RTRAF, S100A6, SAA2, SART1, SDR16C5, SEC24B, SERINC4, SERPINE2, SFRP5, SLC13A1, SLC22A10, SLC22A8, SLC26A1, SLC30A2, SLC39A12, SLC45A2, SLC4A9, SLC52A1, SLC6A1, SLC6A20, SLX1A,
SPAAR, SPDYE9, SPINK1, SPINK4, SPN, SST, SSTR1, SSX3, ST3GAL1, STK16, SYCP2, TAF9B, TBPL2, TBX20, TCAF2, TCP11X1, TDO2, TENT4A, TEX14, TF, TM4SF4, TMEM45B, TNFSF10, TPRX1, TRADD,
TSPO, TTC9B, TTR, TUBA1A, TUBA4B, TYR, UBE2M, UQCR10, UROC1, USP50, VIPAS39, VSTM1, WNT7B, XCL1, ZAP70, ZBED8L, ZBTB42, ZC3H11D, ZIC3, ZNF41, ZNF534, ZNF569, ZNF646, ZNF835

Silenced gene: ZRANB3
